Gene set: CRCGN016_MCF10A.TP53.M_24H:E23
Species: Homo sapiens
Database: Harmonizome dataset Carcinogenome Chemical Perturbation Carcinogenicity Signatures
Description: o,o-dimethyl s-[(4-oxo-1,2,3-benzotriazin-3(4h)-yl)methyl] dithiophosphate 33.95 um perturbation at 24 h in MCF10A.TP53.M (Carcinogenome)
Set type: small molecule perturbation
Association: gene-small molecule perturbation associations by differential expression of gene following small molecule perturbation
Measurement: gene expression by L1000 assay

Increased expression (13):
- E2F2 (E2F transcription factor 2)
- SLC37A4 (solute carrier family 37 member 4)
- ABHD6 (abhydrolase domain containing 6, acylglycerol lipase)
- NUDT9 (nudix hydrolase 9)
- DHRS2 (dehydrogenase/reductase 2)
- ID2 (inhibitor of DNA binding 2)
- COMP (cartilage oligomeric matrix protein)
- SLC25A13 (solute carrier family 25 member 13)
- GNAI1 (G protein subunit alpha i1)
- MAP7 (microtubule associated protein 7)
- INS (insulin)
- GADD45GIP1 (GADD45G interacting protein 1)
- TOMM34 (translocase of outer mitochondrial membrane 34)

Decreased expression (20):
- HOXA5 (homeobox A5)
- PCNA (proliferating cell nuclear antigen)
- CCDC86 (coiled-coil domain containing 86)
- ANKRD10 (ankyrin repeat domain 10)
- OXA1L (OXA1L mitochondrial inner membrane insertase)
- NPDC1 (neural proliferation, differentiation and control 1)
- HAT1 (histone acetyltransferase 1)
- STX1A (syntaxin 1A)
- ADH5 (alcohol dehydrogenase 5 (class III), chi polypeptide)
- CCNB1 (cyclin B1)
- DNAJA2 (DnaJ heat shock protein family (Hsp40) member A2)
- NRIP1 (nuclear receptor interacting protein 1)
- CRNKL1 (crooked neck pre-mRNA splicing factor 1)
- TCEA2 (transcription elongation factor A2)
- TMEM230 (transmembrane protein 230)
- CDS2 (CDP-diacylglycerol synthase 2)
- PANK2 (pantothenate kinase 2)
- DHRS3 (dehydrogenase/reductase 3)
- DNAJB1 (DnaJ heat shock protein family (Hsp40) member B1)
- MTERF3 (mitochondrial transcription termination factor 3)
